Organism: Homo sapiens
Source: Enrichr library LINCS L1000 Chem Pert Consensus Sigs
Set type: genes differentially expressed after treatment with a drug or compound
Resource: https://maayanlab.cloud/sigcom-lincs/#/Download

Up-regulated or higher (246):
PYROXD1, CALB1, ADK, HIP1R, WNT5A, CYB5A, ADI1, FADS3, RECK, SLC3A1, AKR1C3, ALDH8A1, ENO1, GRAMD2B, SEZ6L2, CYP4B1, COLEC12, WASF1, PLCXD1, TMT1A, ALDH7A1, EIF5, PCSK1N, THY1, THYN1,
ENPP2, DCXR, C7, GSTT1, CA10, SNX10, CTSF, PSAT1, GRB7, SPINK1, MMP19, COL11A1, SPON2, LIPT1, TMEM176A, PUS3, VAMP8, FABP1, L1CAM, RBM34, OPN3, SDC2, FKBP1B, IGFBP5, PELI1,
SRC, FMO3, REV1, WSB1, DEFB1, HS3ST1, EFHD1, PLCL1, KDM5D, LEPROT, SCN3A, PDZK1, BGN, ASRGL1, RDX, PCOLCE, INA, CFH, RAMP1, STMN2, ANPEP, APOA1, TWIST1, TYRP1, PTGER3,
SC5D, ANGPTL2, FSCN1, ZEB2, INHBE, MTCL1, SEMA3C, ACLY, AKR1C1, SPOCK1, COL3A1, ITIH5, HSD17B2, DPP4, APOD, TNFAIP8, ACAA1, PLPPR4, MAB21L1, TP53I3, BTG1, TNS3, SCGB2A2, S100A2, ELN,
FH, LTBP1, RAMP3, ANK2, SYNGR3, ALDH1A2, DAB2, BCAS1, INHBB, SLC38A2, EGLN3, UCP2, BCAT1, CLTB, VTN, PTPRD, LOX, TSPYL5, NCAPD3, PWP1, TCTA, AK4, DMXL1, OLFM1, DACT1,
BACE1, AASDHPPT, SERPINF1, TEK, NDRG1, ACAT1, CD248, ALB, G3BP1, NDN, TCF4, PBX3, PLEK, OBSL1, COL5A1, MFAP2, S100A9, LY6E, SCGB2A1, KLHL9, KRT23, KCNJ16, PLIN2, JRKL, NPDC1,
CD200, RASGRP3, BHMT, THBS1, CDC20, HACD2, TNFAIP6, CADM1, FRG1, GYG2, RCAN1, AEBP1, PID1, STMN4, MFAP3L, TUBB2B, PAN2, KIF14, TMEM260, TCFL5, SERPINH1, PQBP1, HMGCS2, GREM1, CPB2,
HNMT, ALCAM, ZNF665, RTN2, MME, EFEMP1, AMOTL2, CRIP2, SOWAHC, EXOSC4, TFPI, CTSZ, APLP2, DNAJC6, ZNF124, MMP13, IFI35, FABP5, HPF1, HSD11B1, ZFPM2, OXTR, EGFL6, SLC20A1, SELENOP,
DLK1, CAT, IGFBP4, CXCL12, SCGB1D2, TIMM9, JPT1, DDX10, AKR1C2, FBN1, CPE, HPGD, HMG20B, HMGB3, NEFH, TRPM4, HSPA8, CPM, RAI2, CLIC3, LBP, SLC25A20, HOXC6, FBLN1, THBS2,
TTR, DERA, MPZL2, TNFRSF11B, GPX7, PCDH9, TMEM176B, PENK, LPL, ISG15, FABP4, NUDCD3, TXNDC9, CCNF, AQP1, TAOK3, UGT8, PPP2R1B, CHGB, ATP2B2, GPAA1

Down-regulated or lower (247):
MGAM, ARPP19, TUBB6, RBPMS, ALDH3A1, DUSP10, FKBP1A, FBXL5, C3, ZDHHC11, TMEM158, AMD1, SNX5, AMMECR1, ELF3, CXCL2, TNFAIP3, STX3, MUC13, MAVS, PROM1, EPCAM, NAV2, RTP4, ZDHHC6,
CXCL1, MUC16, CD48, CEACAM6, CEBPG, MUC5AC, FCER1G, ITK, AGR2, TCN1, PTX3, KLF5, PLPP2, PGC, GALC, KIF1C, EFHD2, CEACAM5, COQ2, MSMB, S100P, DNAJC9, MRPS2, AKAP12, MTMR11,
POLR2I, CALML4, HMGCS1, LXN, POLR2C, PHKA1, VSIG4, LCK, KCTD14, TFF1, PSMF1, DHTKD1, STEAP1, NCK1, CRISP3, NRN1, IFI30, MAST4, RRBP1, DVL1, CHPT1, MINDY1, SHB, CXCL13, KCTD12,
WFDC2, DNAJC12, PLK2, ALOX5AP, GNAS, SYNM, HLA-DMB, FBXO11, KIF5B, UCHL1, ABITRAM, CXCL5, SNRPB, PARP8, STX1A, SLPI, TESMIN, CRELD2, MYH11, RAB4A, FAM171A1, NMB, GCNT1, LCN2, SEC23B,
ENC1, IDH3B, ACP6, PGGHG, REG1A, FBN2, S100A10, PPP1R15A, SVIL, HGSNAT, S100A11, PLAAT4, OXA1L, HLA-DQA1, DENND1A, IKBKE, CD163, LRIG1, LRBA, CCNB1, CAPNS1, KIAA0753, LCP2, PI3, ABLIM1,
MBOAT7, BPIFA1, IL2RG, SOX9, CD96, IFI16, HDAC9, CD3D, MYO6, DYNC1LI2, RRAGD, TASP1, RGS1, TNFRSF25, PLAT, SELENBP1, PANK2, PDE4D, LRRC59, PSMD2, GSAP, PHYH, CERS2, GPD1L, RARRES1,
ANKRD27, YME1L1, GCNT3, CSNK2A1, GPRC5A, PTHLH, TMC5, FYB1, BTG2, TACSTD2, ALDH3A2, TRIM37, DGKZ, CYBA, PLEKHB1, SPINT2, ZNF185, VAMP3, GEM, TRPV2, NRG1, MAP7, ARMCX6, ALDH1A1, RNF167,
ST3GAL1, CALCOCO2, AAMDC, VNN1, MUC5B, KLRB1, PCNA, MSLN, PYCARD, ADAM8, CDS2, ABCC1, SLC19A2, IFT122, CCDC86, CA12, TMEM230, ERBIN, OLFM4, PBXIP1, DES, AMPD3, ATP2C2, SPRY1, JAG1,
LPAR6, KIF1B, GPX3, FCGBP, VLDLR, CAPN2, PAK1, SLC12A2, CLIP4, PAEP, DHRS3, TM9SF3, RELB, SOD2, ALDH3B1, CXCL8, CETN2, ITGB1, PTP4A1, RFX5, CSTB, DMBT1, CLEC2B, APOC1, CD7,
SOAT1, ZNF133, MUC4, MICAL2, KLHL21, TAB2, CD46, LAMC1, GALNT3, OAT, ME1, ANP32E, REG3A, FOXG1, B4GALT5, SAT1, ANKEF1, KCTD5, TBL1X, SCAND1, ESR1, NSFL1C

Set: Scandenin
